Filgotinib_NCI-H23
Homo sapiens, Harmonizome dataset Tahoe Therapeutics Tahoe 100M Perturbation Atlas

Filgotinib perturbation in NCI-H23 cell line (Tahoe Therapeutics)

Set type: drug perturbation
Association: gene-drug perturbation associations by differential expression of gene following drug perturbation
Measurement: gene expression by RNA-seq

Increased expression (100):
- HSP90AB1 (heat shock protein 90 alpha family class B member 1)
- PDE4D (phosphodiesterase 4D)
- AKAP12 (A-kinase anchoring protein 12)
- MCL1 (MCL1 apoptosis regulator, BCL2 family member)
- RAD51B (RAD51 paralog B)
- IMMP2L (inner mitochondrial membrane peptidase subunit 2)
- GRAMD1B (GRAM domain containing 1B)
- EEF2 (eukaryotic translation elongation factor 2)
- ERRFI1 (ERBB receptor feedback inhibitor 1)
- TPM3 (tropomyosin 3)
- ITPR2 (inositol 1,4,5-trisphosphate receptor type 2)
- DENND5B (DENN domain containing 5B)
- EXOC4 (exocyst complex component 4)
- EEF1A1 (eukaryotic translation elongation factor 1 alpha 1)
- HNRNPA2B1 (heterogeneous nuclear ribonucleoprotein A2/B1)
- ENO1 (enolase 1)
- ATXN1 (ataxin 1)
- PRELID2 (PRELI domain containing 2)
- PABPC1 (poly(A) binding protein cytoplasmic 1)
- HSP90AA1 (heat shock protein 90 alpha family class A member 1)
- SYNE2 (spectrin repeat containing nuclear envelope protein 2)
- RERE (arginine-glutamic acid dipeptide repeats)
- THSD4 (thrombospondin type 1 domain containing 4)
- POTEF (POTE ankyrin domain family member F)
- TBC1D5 (TBC1 domain family member 5)
- SEMA3C (semaphorin 3C)
- MDGA2 (MAM domain containing glycosylphosphatidylinositol anchor 2)
- BNIP3L (BCL2 interacting protein 3 like)
- WWOX (WW domain containing oxidoreductase)
- PKM (pyruvate kinase M1/2)
- PHF21A (PHD finger protein 21A)
- KCNMA1 (potassium calcium-activated channel subfamily M alpha 1)
- TANC2 (tetratricopeptide repeat, ankyrin repeat and coiled-coil containing 2)
- KTN1 (kinectin 1)
- CSDE1 (cold shock domain containing E1)
- SBF2 (SET binding factor 2)
- DOCK5 (dedicator of cytokinesis 5)
- PCBP2 (poly(rC) binding protein 2)
- WNK1 (WNK lysine deficient protein kinase 1)
- ITGB1 (integrin subunit beta 1)
- SNRNP200 (small nuclear ribonucleoprotein U5 subunit 200)
- ANKRD36 (ankyrin repeat domain 36)
- POLR2A (RNA polymerase II subunit A)
- ZNF148 (zinc finger protein 148)
- CSGALNACT1 (chondroitin sulfate N-acetylgalactosaminyltransferase 1)
- PHF20 (PHD finger protein 20)
- MDM2 (MDM2 proto-oncogene)
- BABAM2 (BRISC and BRCA1 A complex member 2)
- SRRM2 (serine/arginine repetitive matrix 2)
- ANP32E (acidic nuclear phosphoprotein 32 family member E)
- AGAP1 (ArfGAP with GTPase domain, ankyrin repeat and PH domain 1)
- LDHA (lactate dehydrogenase A)
- TRIO (trio Rho guanine nucleotide exchange factor)
- UBR5 (ubiquitin protein ligase E3 component n-recognin 5)
- GBE1 (1,4-alpha-glucan branching enzyme 1)
- ZBTB20 (zinc finger and BTB domain containing 20)
- MSH6 (mutS homolog 6)
- TXNRD1 (thioredoxin reductase 1)
- HNRNPA1 (heterogeneous nuclear ribonucleoprotein A1)
- SMYD3 (SET and MYND domain containing 3)
- PFKP (phosphofructokinase, platelet)
- SET (SET nuclear proto-oncogene)
- MACF1 (microtubule actin crosslinking factor 1)
- DSPP (dentin sialophosphoprotein)
- DNAJC5 (DnaJ heat shock protein family (Hsp40) member C5)
- PGK1 (phosphoglycerate kinase 1)
- SLC2A3 (solute carrier family 2 member 3)
- SRSF1 (serine and arginine rich splicing factor 1)
- FAM168A (family with sequence similarity 168 member A)
- TMEM14B (transmembrane protein 14B)
- ZNF292 (zinc finger protein 292)
- TPI1 (triosephosphate isomerase 1)
- CBX5 (chromobox 5)
- PPM1L (protein phosphatase, Mg2+/Mn2+ dependent 1L)
- PRKCE (protein kinase C epsilon)
- LRRFIP1 (LRR binding FLII interacting protein 1)
- RRM2 (ribonucleotide reductase regulatory subunit M2)
- RNF145 (ring finger protein 145)
- PYGL (glycogen phosphorylase L)
- CEP250 (centrosomal protein 250)
- RASSF8 (Ras association domain family member 8)
- PPFIBP1 (PPFIB scaffold protein 1)
- CHD1L (chromodomain helicase DNA binding protein 1 like)
- TNRC6B (trinucleotide repeat containing adaptor 6B)
- ADAR (adenosine deaminase RNA specific)
- EIF4B (eukaryotic translation initiation factor 4B)
- AFF3 (ALF transcription elongation factor 3)
- CEP192 (centrosomal protein 192)
- CENPF (centromere protein F)
- PPP3CA (protein phosphatase 3 catalytic subunit alpha)
- LRBA (LPS responsive beige-like anchor protein)
- TAS2R14 (taste 2 receptor member 14)
- TPM4 (tropomyosin 4)
- ERO1A (endoplasmic reticulum oxidoreductase 1 alpha)
- HUWE1 (HECT, UBA and WWE domain containing E3 ubiquitin protein ligase 1)
- ANKRD28 (ankyrin repeat domain 28)
- TEAD1 (TEA domain transcription factor 1)
- RUSC2 (RUN and SH3 domain containing 2)
- MBD5 (methyl-CpG binding domain protein 5)
- SPTBN1 (spectrin beta, non-erythrocytic 1)

Decreased expression (100):
- TFPI2 (tissue factor pathway inhibitor 2)
- HSPA5 (heat shock protein family A (Hsp70) member 5)
- OSMR (oncostatin M receptor)
- TMSB10 (thymosin beta 10)
- EIF1 (eukaryotic translation initiation factor 1)
- RPL12 (ribosomal protein L12)
- RPL23 (ribosomal protein L23)
- PTMA (prothymosin alpha)
- PHLDB2 (pleckstrin homology like domain family B member 2)
- PARP14 (poly(ADP-ribose) polymerase family member 14)
- RAB7A (RAB7A, member RAS oncogene family)
- RPS21 (ribosomal protein S21)
- RPS8 (ribosomal protein S8)
- RPL26 (ribosomal protein L26)
- RPL35A (ribosomal protein L35a)
- CAVIN1 (caveolae associated protein 1)
- EXT1 (exostosin glycosyltransferase 1)
- KLF6 (KLF transcription factor 6)
- STAT1 (signal transducer and activator of transcription 1)
- RPL32 (ribosomal protein L32)
- RPL37A (ribosomal protein L37a)
- EGR1 (early growth response 1)
- SPAG9 (sperm associated antigen 9)
- WSB1 (WD repeat and SOCS box containing 1)
- PLSCR1 (phospholipid scramblase 1)
- PNPT1 (polyribonucleotide nucleotidyltransferase 1)
- ATF6 (activating transcription factor 6)
- GAPDH (glyceraldehyde-3-phosphate dehydrogenase)
- RPS19 (ribosomal protein S19)
- RIGI (RNA sensor RIG-I)
- RPLP1 (ribosomal protein lateral stalk subunit P1)
- GOLGA4 (golgin A4)
- RPS15 (ribosomal protein S15)
- NAP1L1 (nucleosome assembly protein 1 like 1)
- IER3 (immediate early response 3)
- GNB1 (G protein subunit beta 1)
- RPL36 (ribosomal protein L36)
- NFE2L2 (NFE2 like bZIP transcription factor 2)
- RPL35 (ribosomal protein L35)
- MORF4L2 (mortality factor 4 like 2)
- CRK (CRK proto-oncogene, adaptor protein)
- TPT1 (tumor protein, translationally-controlled 1)
- RAB2A (RAB2A, member RAS oncogene family)
- RPS27A (ribosomal protein S27a)
- RPS3 (ribosomal protein S3)
- GARS1 (glycyl-tRNA synthetase 1)
- FUS (FUS DNA/RNA binding protein)
- RPL19 (ribosomal protein L19)
- RPL38 (ribosomal protein L38)
- IFIH1 (interferon induced with helicase C domain 1)
- PMP22 (peripheral myelin protein 22)
- ZNFX1 (zinc finger NFX1-type containing 1)
- RPL34 (ribosomal protein L34)
- ARPC2 (actin related protein 2/3 complex subunit 2)
- SMURF2 (SMAD specific E3 ubiquitin protein ligase 2)
- RPS24 (ribosomal protein S24)
- GFPT1 (glutamine--fructose-6-phosphate transaminase 1)
- TM4SF1 (transmembrane 4 L six family member 1)
- ZFR (zinc finger RNA binding protein)
- FSCN1 (fascin actin-bundling protein 1)
- RPL36A (ribosomal protein L36a)
- COPB2 (coat protein complex I subunit beta 2)
- RAD21 (RAD21 cohesin complex component)
- OAS3 (2'-5'-oligoadenylate synthetase 3)
- CLIP1 (CAP-Gly domain containing linker protein 1)
- EIF2S1 (eukaryotic translation initiation factor 2 subunit alpha)
- ARL6IP1 (ARL6 interacting reticulophagy regulator 1)
- CDK17 (cyclin dependent kinase 17)
- RPL28 (ribosomal protein L28)
- SENP5 (SUMO specific peptidase 5)
- ARID4B (AT-rich interaction domain 4B)
- RPLP2 (ribosomal protein lateral stalk subunit P2)
- GON4L (gon-4 like)
- RPS29 (ribosomal protein S29)
- TRIM56 (tripartite motif containing 56)
- RPS27 (ribosomal protein S27)
- MYL12A (myosin light chain 12A)
- SEC22A (SEC22 homolog A, vesicle trafficking protein)
- PPFIA1 (PPFI scaffold protein A1)
- TAF1D (TATA-box binding protein associated factor, RNA polymerase I subunit D)
- WNT2B (Wnt family member 2B)
- FTL (ferritin light chain)
- ZC3HAV1 (zinc finger CCCH-type containing, antiviral 1)
- BMPR2 (bone morphogenetic protein receptor type 2)
- EIF3H (eukaryotic translation initiation factor 3 subunit H)
- RPL8 (ribosomal protein L8)
- VDAC1 (voltage dependent anion channel 1)
- RPS23 (ribosomal protein S23)
- ARFGEF2 (ARF guanine nucleotide exchange factor 2)
- MAP4 (microtubule associated protein 4)
- EIF3J (eukaryotic translation initiation factor 3 subunit J)
- GOLT1B (golgi transport 1B)
- PPP6R3 (protein phosphatase 6 regulatory subunit 3)
- MASTL (microtubule associated serine/threonine kinase like)
- LOC102724023 (glutamine amidotransferase class 1 domain containing 3B)
- KPNB1 (karyopherin subunit beta 1)
- EIF2S2 (eukaryotic translation initiation factor 2 subunit beta)
- CDC27 (cell division cycle 27)
- NAMPT (nicotinamide phosphoribosyltransferase)
- UPF2 (UPF2 regulator of nonsense mediated mRNA decay)
